Organism: Homo sapiens
Source: Enrichr library Sciplex Drug Perturbation Signatures 2025
Set type: genes differentially expressed after treatment with a drug or compound
Resource: https://jaspar.elixir.no/

Up-regulated or higher (498):
PDZD8, ATG7, CLNS1A, CLOCK, UNC13D, PPP2CB, URB1, RSL1D1, TCF12, YWHAZ, ATP11B, HERC1, NLRP1, CSNK1A1, CEP350, MAP4, RBBP8, KDM2A, RSF1, NUP107, SERPINB6, CNOT4, ATAD2B, RERG, TRIM33,
ACAD10, KBTBD2, DCAF6, RBFOX2, PTPN1, SLC16A1, AFDN, SPG7, KCNC3, TMEM44, UBA2, TRIM37, UBAC2, ZNF431, SFXN5, PLEKHB2, GPANK1, SH2B3, ESYT2, TRAP1, ANKRD11, DMXL1, GON4L, ZNF407, CA8,
LUZP1, POU2F1, PPP4R1, MDM4, ANKRD17, NT5C3A, NCOR2, GOLGA4, TGFB1, SLC9B1, TP53BP1, UBE4B, NUFIP2, WDR4, PRR14L, ANKRD28, NABP1, MRPS10, FAM193B, TMEM248, DNTTIP1, CSMD1, MPHOSPH9, GOSR1, VAPA,
IL6ST, LRPPRC, ACLY, FDFT1, REXO5, CPED1, PTPRJ, ECI1, SENP6, TMCO1, TET1, TULP4, FARP2, ENPP3, EIF4G3, EIF4E, ATG5, USO1, NCKAP1, TTC9C, FBXO42, CREBRF, MYO9B, VPS53, PSMB2,
RUNX1, TMEM108, NUP54, LRIF1, NUP160, NF1, AP3M1, VPS26C, COX15, TTLL12, METAP2, ZFYVE28, TMEM165, GABRE, ZC3H7B, CEP57L1, ERC2, GPATCH8, MACROD1, ECE1, KLHL27, YWHAE, NDUFAF6, IARS1, RMND5B,
CDH12, MYT1, RPS6KA3, SLC7A11, ZDHHC14, RPL37, ABHD18, USP32, YOD1, GIPR, BLMH, SDCCAG8, RARS1, CNOT6L, MBOAT2, ARHGEF6, FANCI, ZNF644, LTBP1, USP20, AFG2A, PARD3B, LARP1, FBXL20, KDM5B,
PTH2R, TP53, SLC13A3, HNRNPC, TUSC3, SLC29A1, AMFR, COX5A, MIS18BP1, NCOA3, SLC7A1, ARIH2, TUBD1, RAPGEF1, ATRN, MLXIP, TBL1XR1, SLC31A1, SLC25A37, SRPK1, SH3KBP1, CDK5RAP2, TLN1, TXNRD1, KRT8,
CRADD, REEP5, EPS15, SFTPA2, DFFA, MYO9A, AGAP1, PPM1E, INTS6, TOP2A, MARCHF7, NBEAL1, RFX7, DCUN1D1, CARS1, TENM1, ADARB1, AHI1, ANK1, HYCC1, VPS54, SMARCA5, TIAM2, INPP5B, TANK,
ARHGAP35, PIK3C2A, FYCO1, TMEM164, HYCC2, CBFA2T2, PRAME, NUP155, SORBS1, ILRUN, ZNF3, ACOT8, WDFY3, RSBN1L, HNRNPM, FNBP1, ZNF804B, LPGAT1, FOXP1, TFR2, RAB3GAP2, ACER3, QKI, MAP4K3, TMEM117,
ZFAND3, PARD6B, CRKL, FLVCR1, PRKD2, CUL4A, GPR75-ASB3, CCDC88A, ZNF654, KRT19, ATXN7L1, TLK1, PPP1R12B, PRKAR1B, THOC2, BCLAF1, AKAP8L, KHDRBS1, DCLRE1C, RMDN3, SELENOI, GAB2, NEMF, SMARCC1, RLF,
FAM178B, ERBIN, MTSS1, SEC13, ARHGAP11B, VWDE, PRKDC, FAM216A, RNF168, SCARB1, SPATS2, PDLIM7, EEF1D, STX8, CTCFL, NFX1, ELP4, ZCCHC7, NVL, SLTM, MARCHF3, WWOX, WIPF2, MTF2, NUDT5,
PKP4, MBTD1, MAST2, ERC1, SEPTIN9, QPRT, YJU2B, STRN, SOAT2, NQO2, WASF2, HADHA, ECHDC1, ZNF385A, LCORL, ATM, PTBP3, TIMM17A, KYAT1, ENOSF1, TFPI, AFG1L, RAB3IP, XPO5, TIMM44,
NCOA1, ANXA4, PDSS2, ABCB8, PCMTD1, PPP6R3, GABPB2, SLC25A21, LSM12, PCNT, N4BP2L2, CAPZB, STK38, VTI1A, EIF3L, PRIM2, FUBP3, ELOA, MED27, LRRC61, AK3, ATF7IP2, DNAJB14, SEC24A, FAM13A,
KMT2C, EPRS1, LUC7L, FBXW7, GLYR1, RILPL1, USP34, SLC44A5, FBXW8, PRIM1, LAPTM4B, BCL2L1, CEP85L, SORCS1, TNNT1, AHCYL1, H1-10, SAPCD2, NASP, SNRNP70, TM9SF3, ASF1B, TBCE, EAPP, CAMTA1,
SLC71A2, PPP6R2, APPBP2, IMMP2L, PDCD11, ZC3H7A, ELAPOR2, ZNF609, YWHAB, ZNF106, KATNA1, BICD1, BCAT1, RAB1A, SETX, UBXN2A, SIL1, SERTAD2, UNC13B, REST, INTS9, ARHGAP15, STON2, SH3GL1, ABCD3,
MED13, BRINP3, SEC24D, VEPH1, POLR1D, DIDO1, SLC38A1, POLH, ZFPM1, GIT2, KCNQ5, PTGES2, RPAP3, ASCC2, TNKS2, DIP2B, TTL, BRAF, UBE2E1, MON2, ZXDC, CHD6, WDR48, UBE3C, RDX,
PIK3CB, COXFA4, CHCHD3, XPO4, ACTN4, KLHL23, PRKRIP1, USP33, CCNF, DLGAP3, FLNC, PPARD, CSNK2A2, RAB8B, DNM2, TUT4, UBR5, HERC4, RAB6A, PKM, LARP4B, TNPO1, TAC4, NEBL, ANAPC16,
MYO18B, ESRRB, NUDT3, UBIAD1, ANKRD23, EVI5, CDKAL1, RAP1B, ZZEF1, NOSTRIN, SON, POM121, SEC31A, EEA1, MOB1B, KDM6A, EZR, TP63, TAF1, FAM222B, ELL, NAP1L4, HMOX2, ABTB2, BRAT1,
JPT2, MED15, LTBP4, DDX10, ALDH1A2, FBXO11, FAM135A, HMBS, TRPS1, APTX, ARHGEF12, LIN54, AP2B1, MAP2K1, GCLC, TMC6, COPG2, UBE2R2, CPEB4, MAP2K5, GGA2, STK40, P4HA1, MBNL1, TXK,
TCF20, SAFB2, PEAK1, ITCH, UBE2L3, GDNF, GALNT10, SIPA1L3, NUDT4, ABHD17B, GRB2, EYA3, CNOT6, TOP1, GNAQ, PLEKHA2, EPB41, ARHGEF2, SETD5, N4BP1, EIF2S3, ARHGAP5, PDIA3

Down-regulated or lower (499):
MCU, MBNL2, NFIA, STK24, ANGPT1, SATB2, EIPR1, USP14, AIG1, RPL15, G3BP2, APOC1, SND1, BAZ2A, CCT3, CATSPERB, ANKRD27, PTPN2, ATP5F1B, POT1, MMP12, TRAPPC10, DDX6, DDX56, EDARADD,
PRKCA, RBBP4, SLC35D4, FTL, OPHN1, ATP2A2, DYNC1H1, PDIA6, NBAS, GIGYF2, CD58, PDE8A, EPC2, GALNT15, GOT2, TIMP1, SMAD3, HNRNPR, PPP3CA, BTBD7, TRIM24, MTDH, MED13L, ANO10, POLE2,
BCAS3, LBR, SLC1A5, ADD3, RPS11, AGPAT3, SRRM2, ARHGAP24, PSMA1, ADGRE2, TAMM41, GLUL, PPP4R3B, FBXL2, KDELR1, HSPA4L, UGGT2, EMC3, EIF5B, RPS7, TAGLN2, NUMB, PSME4, ZMYND8, MSN,
BRCA1, STXBP5, FER, CTCF, SNRPB, ZNF367, AOPEP, SKA2, CMBL, CTSL, CHD4, DDI2, CHST11, SQLE, NF2, KDM3B, SRGN, KLHL18, CEP192, HSP90AB1, BLTP2, BTBD9, CENPK, AKAP11, DIAPH1,
CCDC57, ATXN2, BOD1L1, NDUFV1, NIPSNAP2, INVS, CALN1, RAB11FIP1, MSH2, HBA1, MRPL37, SF3A3, TPR, RHOBTB3, RAP1A, CDYL, RAB22A, MTCH2, HMGN1, URM1, KMT2A, XPOT, RAB21, BNIP3L, THOC1,
NCAPG2, MACC1, SSBP3, PARP1, RUBCN, DLG1, TMEM131, VPS13D, PPHLN1, RPS6, MYH10, HIP1, ZFP91, NCOR1, NFATC2IP, RPS3, DNAJC6, ZNF518A, ACAP2, TPST2, IGF2BP2, DCAKD, VIM, PRRC2C, RPS5,
PTDSS1, BTBD1, KTN1, TNRC6B, ITFG1, TOMM20, SMARCC2, RERE, H2BC8, NSD1, RPL30, NAPG, IPO7, TRIP12, GMPR, SCAF11, NIBAN1, FAF1, CUX1, DENND5A, ELOVL6, AHCYL2, SRSF11, MZT2B, RALGAPB,
KPNB1, HSP90B1, KIAA1328, CLSPN, DSCAM, SPG11, BPTF, CARS2, FGF13, PHC3, YES1, MRPL13, SFPQ, EGR1, PUM1, SCMH1, RPL19, CDK6, TMEM245, MASTL, YEATS2, CLASP1, ZBTB20, BAZ1B, ARL6IP6,
SPC25, PPIL2, KDM1A, E2F3, LDLR, IGF2BP1, PHF20, AAK1, CLTCL1, COTL1, RNF121, XRCC5, ILF3, EIF4G1, NMU, USP15, PABPC1, SMYD3, CALR, HSP90AA1, ASH2L, CAPRIN1, DNAJC2, KDM2B, MSI2,
SEC14L1, MTMR9, ARL15, BACH2, MAGI3, HSPA5, ECPAS, HBG1, ASCC3, TNFAIP8, COG4, TMX2, PSMD1, NR2F2, DNASE2, RPS19, SERINC3, IPO9, KDM5A, GATAD2B, ACBD6, GDI2, SCN9A, CMSS1, MICAL2,
JAK1, COPE, OAZ1, MAP1B, MFN1, SSBP2, MUSK, OLA1, TUBB6, SPTA1, PTPRS, ABHD2, TFCP2, DMTF1, CHKA, SAMSN1, P4HB, CTDSPL2, JMJD1C, MAPRE2, ITPRIP, EIF4G2, SLMAP, SIPA1L1, STAU1,
DEAF1, PHKB, EIF5AL1, UBA6, PHF14, STK11, FLNA, KDM4C, HELLS, SURF4, TAF2, TIMM23, LMBR1, LIMS1, GLE1, TTF2, LRBA, TRAK1, VCL, GAB3, FBXO28, CANT1, LRRC4B, MACF1, PDLIM1,
COQ9, PREPL, SPTBN2, ZFR, ATP2B1, CBX5, MRPS18B, GMDS, TRIM56, ARFGEF1, FCHO2, ACTR2, ANXA1, CREB5, TRPC4AP, RAD51B, ATG10, DLK1, STAG2, DAG1, SCAP, AKIRIN1, SYMPK, BMPR1A, CBX3,
HBE1, SETD2, SQSTM1, CAVIN1, ADAMTS3, PTPN12, CASP2, SRRM1, GLG1, SMG7, TRNAU1AP, DCAF1, OGA, ATP13A3, RPL18, CKAP5, NGLY1, CREB3L2, MAN1A1, ELOF1, LRP12, TBPL1, DENND1A, PFN1, PANK2,
WDR26, NFE2, ARHGAP6, VARS1, PHIP, CENPF, HSDL2, ATP2C1, MECR, KNTC1, KNOP1, RPS8, AFG3L2, ANKIB1, PIKFYVE, RPS28, MYO1D, AP3B1, SLC39A11, KMT2E, RPLP0, GALNT11, RBM26, PACS1, ZFAND6,
BST2, NPAT, FAAP20, RAB10, SCFD1, CYBA, LSM2, TEX2, RPL27A, TM9SF4, VPS35L, FNBP4, SLC25A16, CFAP20DC, ESYT1, ODF2, MAP2K2, RPL29, ERN1, SPIRE1, GABRG3, KATNBL1, RPL37A, SMG6, VWA8,
CCNY, PNPT1, UQCC1, SLC39A6, SORT1, RBM6, RPS18, SLC20A1, DHX9, CERS6, KPNA4, TASOR, POLK, PRMT5, POFUT1, PIP5K1C, WDR59, PARVB, HNRNPA2B1, MRE11, ABCC5, RPL10A, THEM4, KLHL22, SNRPD2,
PLOD1, ISG20L2, CLINT1, AK2, SFSWAP, UBR4, REPS1, SELENOF, ZRANB2, ASPM, U2SURP, CHML, BCL2L2-PABPN1, HBG2, FOXJ3, AK1, POLR2L, DCAF16, ACSL4, WDR45, RNF115, TOR1AIP2, MKLN1, MAP3K20, PPP2R5C,
NKTR, POLA1, CLIP2, CAMKMT, CHD1L, SERINC5, UHRF1, TMEM87A, ASXL2, HEATR1, VPS13B, SAMD8, MGAT5, MBTPS1, ZNF280B, IBTK, RPS2, EXT2, TRAPPC12, SDF4, PTMA, HNRNPU, ADAM17, SNRPA1, UBL4A,
SRPK2, TGOLN2, MCFD2, ATAD2, GLO1, UBE2G1, ATP6V1A, ZNF638, CSE1L, AMBRA1, GTF2IRD1, GTF2E2, DTL, TCF7L2, CLCN5, R3HDM1, SLC19A1, RPS29, SPAG9, UVRAG, RUFY2, HBZ, RAVER1, PIP4K2A

Gene set: K562 FASUDIL 10NM 24H
